Organism: Homo sapiens
Source: Enrichr library LINCS L1000 Chem Pert Consensus Sigs
Set type: genes differentially expressed after treatment with a drug or compound
Resource: https://maayanlab.cloud/sigcom-lincs/#/Download

Up-regulated or higher (245):
ABCB6, ABHD4, ACAA2, ACE2, ACKR3, ACTA1, ACTC1, ADAMDEC1, ADCY9, ADH1C, ADI1, ADRA2A, AKR1B10, AKR1C1, AKR1C2, AKR1C3, ALDH3A1, AMACR, ANKRD10, AOC1, AQP3, ARMCX6, ASNS, ASS1, ATP10B,
ATP5MC2, ATP6V0E1, ATP8B4, ATP9A, ATRAID, AUTS2, BABAM2, BCAM, BEX3, BLNK, BSCL2, C1QB, C1R, C1S, C2CD5, CAPN1, CAPN6, CBS, CCL19, CCL21, CDKN1B, CEACAM5, CEBPD, CHAC1, CKM,
CLEC3B, CLU, COBLL1, COL2A1, COL3A1, COL6A3, COMT, COX5B, CP, CRYAB, CSTA, CTSA, CXCL12, CXCL13, CXCL14, CXCR4, DACH1, DDIT4, DEPP1, DLK1, DNAJB2, DNAJC12, DNASE1L3, DNASE2, ECM1,
ELF3, ENPP4, EPB41L3, EPB41L4B, F8, FOLR1, FOXN3, FSTL1, FXYD3, GATM, GNAS, GOLGA8A, GOLGA8H, GOLPH3L, GPNMB, GPX2, HACL2, HERPUD1, HIGD2A, HMGN3, HSPB1, HSPB8, HTRA1, IFITM2, IFITM3,
IGFBP5, IGFBP6, IMPA2, IRX5, JCHAIN, JUP, KLF5, KLF9, KLHL41, KRT13, LAMP1, LGALS3BP, LPIN1, LRRC17, MAOA, MAP7, MATN2, MB, MBNL2, MCCC1, MCTP2, MEIS1, MMP7, MUC1, MYL1,
MYL6B, MYLK, NDUFA3, NDUFB11, NFE2L1, NNT, NOTCH1, NOTCH2NLA, NPIPB3, NR2F1, NRCAM, NUPR1, OLFML2A, ORAI3, OSBPL1A, P3H2, PAK6, PAM, PAN2, PAPSS2, PBX1, PCCA, PDCD4, PDE4DIP, PDGFD,
PDGFRA, PELI2, PERP, PHACTR2, PHGDH, PIK3C2B, PIK3R3, PLAAT3, PLAGL1, PLEKHM1, PLPP2, PLS3, PLXNB2, POLR2I, POU2AF1, PPL, PPM1H, PRUNE2, PTP4A3, PTPRN2, QPRT, RABEP2, RALGDS, RBP1, RBPMS,
RCN1, RETREG2, RGS1, RHOBTB3, RPS27L, RRAGD, RTN2, RXRA, RYR1, SCPEP1, SEL1L3, SELENOP, SEMA5A, SESN1, SH3YL1, SHMT1, SHMT2, SLC27A2, SLC38A1, SLC38A10, SLC3A1, SLC46A3, SLC7A1, SLPI, SMPDL3A,
SNX7, SPATA20, SPINK1, SPINK5, SQSTM1, SREBF1, SSR4, STAR, STC2, SYNE2, TARP, TECR, TENM3, TENT5A, TFPI, TLE1, TMEM14A, TMEM176A, TMEM176B, TMEM45A, TMT1A, TNNC1, TNS3, TOX, TP53,
TPD52, TRIM16, TRIM29, TRIO, TSC22D3, TSKU, TSPAN12, TTN, TUBGCP3, TXNIP, UPF3A, VAV3, VCAM1, VGLL4, VLDLR, VPS13C, WFDC2, XYLT1, ZHX2, ZMIZ1

Down-regulated or lower (249):
ABCG2, ACTN1, AK4, ALDH1A2, ALOX5AP, ANO1, ANPEP, ANXA3, APOA2, AQP4, ARAP2, AREG, ARG1, ARPP19, ASAP1, ATF3, ATP6V1D, BAG2, BAG3, BCL2A1, BID, BPHL, BTG2, BYSL, CA2,
CAMK2N1, CAP2, CAST, CCK, CCL20, CCN1, CCN2, CCNA2, CCR7, CD40, CD52, CD55, CD74, CD83, CD99, CDC20, CDC25A, CDCP1, CKB, CKS2, CLDND1, CNN3, CRK, CSGALNACT1, CSNK1E,
CTPS1, CTSZ, CXCL1, CXCL3, CXCL8, DCBLD2, DDX10, DDX21, DEGS1, DENND5A, DKK1, DNAJA1, DUSP4, DUSP5, DUSP6, DYRK3, EGR1, EGR2, EGR3, EIF3M, ELOVL5, EMP1, ENO2, EREG, ETV4,
ETV5, F2RL1, F5, FERMT2, FGD6, FGFR2, FHL2, FHOD3, FKBP1B, FN1, FOSB, FOSL1, G0S2, GABRA5, GALNT6, GEM, GJA1, GLIPR1, GNAI3, GPC3, GSPT1, GSTO1, HBEGF, HHEX, HIGD1A,
HMGA1, HMGA2, HP, HSP90AA1, HSPA4, IER3, IER5, IFI16, IGF2BP3, IL1B, IL4R, IL6, INHBA, INPP4B, ITGA5, ITGA6, ITGB3, ITGB5, IVNS1ABP, JAG1, JUN, KLF6, KLK6, KPNA4, KRT81,
LAMC2, LCP1, LDLR, LIF, LPXN, LRRFIP1, LTBP2, LTF, MAFF, MAP4K4, MAPK1, MCL1, METAP2, MICAL2, MLPH, MMD, MMP9, MREG, MTERF3, MX1, MYC, MYH10, MYRF, NCF2, NEFH,
NELL2, NKX3-1, NOP56, NQO2, NR4A1, NRGN, NSFL1C, NT5E, NUDT11, NUDT4, NXT1, OSBPL3, PANK2, PBK, PCNA, PDE4B, PDLIM4, PDSS1, PEA15, PFKFB3, PHLDA1, PHLDA2, PLAUR, PLEK2, PLK3,
PLP1, PMAIP1, PMEPA1, PNP, POLR1C, PON2, PPBP, PRKCB, PRNP, PTGS2, QPCT, RAC2, RGCC, RGS10, RHOF, RIPK2, RNH1, RRM2, S100A12, SCGB1D2, SCGB2A2, SEC14L2, SERPINA3, SERPINB9, SERPINE1,
SERPINE2, SFRP1, SH2B3, SLC1A1, SLC20A1, SLC43A3, SMOX, SNAP25, SNRPB, SOX9, SPHK1, SPON1, SPRY4, STEAP1, STEAP1B, STK17A, TAL1, TBXA2R, TFF1, TFRC, TGM2, TICAM1, TMEM158, TNC, TNFRSF12A,
TPM4, TREM1, TRIB1, TRIB2, TSC22D2, TSR1, TUBA4A, TUBB2A, TUBB3, TUBB4B, UAP1, UBE2G2, UBE2S, USP15, VCAN, VCL, VTN, YRDC, ZBED2, ZFP36L1, ZNF281, ZNF586, ZNF654, ZYX

Set: PD-158780
